Gene set: MYLK knockdown 96h MCF7
Species: Homo sapiens
Database: Enrichr library L1000 Kinase and GPCR Perturbations
Set type: genes differentially expressed after knockdown, knockout, mutation or overexpression of the named gene
Resource: https://clue.io/

Up-regulated or higher (300):
E4F1, B3GALT5, EXOC1, MOS, UTP14A, MET, HERC6, CRTAC1, TWF1, APEX2, CNTNAP3B, CCL11, MRPS28, HCN4, DSPP, ACOX2, KRTAP1-3, DCAF13, WASL, RENBP, MC3R, ANKRD34C, AFF4, TBCD, TAAR5,
RPGRIP1, SPAG11A, HNF4A, CDIPT, KCNIP1, COPB2, MVP, ACTA1, CREBL2, SYT17, CXCR4, FETUB, NAIP, ASMT, AMBRA1, EEA1, ADRB3, MYH13, CD46, CILK1, MYL4, GPR32, PKIG, LOC400084, ANOS1,
KIAA1549L, PAPPA2, TRAF3IP2, GRK2, NPY4R, IFT54, SELPLG, WDR73, BAHD1, TNNI3, GAS8-AS1, NCKAP1, SLC22A13, SSX3, COL4A1, ADPRM, GJA8, RAB6A, ABCD1, UNC45A, MYT1L, PCDH17, TRGV5, PRR14L, PSG7,
HIVEP3, LRP2BP, HMHB1, ZNF468, TRANK1, RUNX1T1, NFIL3, FARS2, PDPN, ADAM18, RNF17, CHRNA4, MC2R, FEZ2, C5AR2, AKAP12, SULT1A2, LOC257152, CSPP1, EPN3, AGER, WRNIP1, USP34, PAX3, AVPR1B,
SLC24A2, STAG3L4, GLP1R, PRR13, MAP1A, PIGL, PITPNM3, SRGAP3, SIGLEC1, IFI35, ATXN7L1, PBXIP1, CEP290, H2BC12L, NEUROD2, RREB1, RUNX1, IL26, LOC220077, TRMO, OR7C1, APOL1, PKD1L1-AS1, FAM90A1, UBQLN4,
ZNF205, LY6G6E, FLJ20712, GRIK2, DCAKD, TINF2, EPHA5, NUDT9, SLC6A11, EXTL1, CBFA2T3, KRTAP4-7, FSCN2, UBE2W, PHLDA2, ELAC2, ZNF480, H2BC12, DNAJC24, HRH3, CLDN16, PRKAG2, GCHFR, ZNF221, THRB,
RAD52, PAK1, CDKL1, THPO, PECR, NTF3, CETN2, GFRA4, IKBKE, LOXL1, TECTA, MKS1, SLCO2B1, TBC1D30, SLC8A1, GRIN2B, DDX42, RAB2A, OR10H1, EHD4, CARD14, FRAS1, CDIP1, TRD, RIC3,
BTRC, FOXD3, CCDC177, MLLT10, OR51E2, KRT33B, HAP1, SYNGR1, CFAP46, PARP8, BCO1, DOP1A, UQCRC2, ZFHX2, RPGR, AAK1, KIF25-AS1, PKNOX2, PIGA, MTRF1L, GPR63, IMP3, SLC7A2, VDR, PTPRR,
CHRNB4, TICAM1, SUV39H2, XYLB, AP3B1, ATRX, EFCAB6, PSMA1, AIPL1, MRPL13, FAM120C, ISLR, RAD23B, NME8, KIF25, SIRT5, SLC25A14, ITGAM, OR2B6, XIAP, PUS3, EYA2, HPS1, RPL5, AVPI1,
AP1G2, IRAK4, TUB, ZNF500, PLCE1, XRCC4, IFNA1, PRKG2, ELL, SIPA1L3, CYSLTR2, PHF20L1, NUMA1, AQP5, TAS2R4, GRTP1, CR1, KIAA1654, AVPR1A, SPAG4, TUBGCP2, ESPN, COLEC10, BAIAP2, FUT9,
CCDC82, RAB35, SPSB3, AIFM1, DPH5, OCLM, SCO2, TRIM48, GPR27, B3GALT1, PTGDR2, COMMD10, KDM5A, SLC24A1, DKFZP547G183, GALR2, BET1L, TRAPPC9, ZNF518A, TBC1D31, CPVL, PRR5L, SPRED2, RYR2, EPB41L5,
NIPAL2, MSH3, XAF1, SIDT1, DUX4L8, FLJ11292, KRTAP2-4, CDH8, GNRH1, GRM1, CYP2A7P1, PRO2964, HS6ST1, ATG5, PKDREJ, CNTN5, MMP24, YTHDC1, SMCP, DMAC2, RNASEL, LOC100507619, SLC28A2, NDUFV2, USE1

Down-regulated or lower (300):
ABCB7, ABI2, ACAP2, ACE, ADAM12, ADAM30, ADAP1, AKAP3, ALKBH4, ANGEL2, ANKRD40, AP2S1, APBB1, ARIH2, ASIC3, ATAD2B, ATF2, ATP13A3, ATP6V1D, BARD1, BICD2, BIRC5, BLVRA, BMP8B, BRCA1,
BRCA2, BRD3OS, BRD7P3, BRF1, BTC, BUD31, C13ORF41, C3orf18, C3orf36, C8orf44, CACTIN, CAPN6, CASP8AP2, CATSPERG, CCDC198, CCDC28A, CCDC28B, CCDC85B, CCDC9, CCDC93, CCHCR1, CCND1, CCT7, CDC25A, CDC25C,
CDKN2A-AS1, CENPI, CENPO, CEP85, CETP, CIC, CINP, CKAP5, CLCN1, CLCN2, CLCN3, CMAS, CNOT3, CNOT9, COG4, COIL, COL19A1, COL4A3, CORO7, CRBN, CRNN, CRYBB2P1, CSN1S1, CYB561, CYP2C18,
DBR1, DCAF15, DCAF7, DCLK2, DCLRE1B, DCUN1D1, DHRS12, DKKL1, DLGAP1, DLX4, DMXL1, DNAJC16, DNAJC8, DNPH1, DOC2B, DUS1L, DVL3, EEF1G, EPOR, ERCC3, ERG28, FAM110D, FBXO22, FBXO5, FEN1,
FIS1, FNDC8, FOXC2, FOXL1, FZD2, GABRG3, GAL3ST1, GARRE1, GATD3, GEMIN2, GLRA1, GLRX3, GMEB1, GNB5, GOLGA7, GRAP2, GRM7, H2AP, HARS1, HDAC7, HERC3, HJURP, HLCS, HNF1B, HOXD9,
HTR1D, ICMT, IFT81, IGHV5-78, IK, INPP1, INTS14, INTS15, INTS7, IPO9, IRGQ, ITGB5, KCNAB3, KCNC4, KDM4D, KIF11, KIF18B, KIF20B, KIF23, KRT8P12, KRTAP5-9, LBR, LDAH, LGMN, LHCGR,
LIMK1, LMNB1, LMNB2, LOC100131532, LOC100507164, LOC81691, LPAR2, LRP6, LYSET, MAST2, MBD3, MCM6, MED13, MED14, MED16, METTL13, METTL2B, MLH3, MRPL41, MRPL9, MTERF4, MTNR1B, MUL1, NAGLU, NCAPH2,
NDUFA2, NFKB2, NNT, NOL12, NPHP1, NPLOC4, NRF1, NSD1, NUDT7, OPA1, OPRL1, OR1F2P, PAK6, PARP6, PATZ1, PBRM1, PCGF1, PCLAF, PCNA, PCNT, PDE6D, PGM5, PHF2, PI4KB, PIK3CG,
PIWIL2, PLK4, PLLP, POLDIP2, PPEF1, PRDM5, PREX2, PRIM2, PSMB6, PSMD2, PSME1, QRICH1, RAE1, RAMP2, RASA3, RCE1, RECK, RECQL5, REL, RFC4, RFC5, RIF1, RNF2, RNPEPL1, RNPS1,
RPL23A, RPL32, RPL39, RPLP0, RPLP1, RPS27, RPS29, RPS3, RRP1, SAFB, SART1, SBSPON, SCAND2P, SDF2, SEC61A2, SEPTIN7, SERPINB10, SF3A1, SFMBT1, SLC13A2, SLIT1, SMAD9, SMYD5, SNAPC3, SNRPD3,
SPMAP2, SRSF10, STRN3, STX10, SYDE1, TBC1D29P, TBCCD1, TBX2, TCF15, TCF3, TFDP2, TIA1, TIMELESS, TMEM39A, TMEM39B, TMEM40, TMEM97, TNF, TNKS, TNP1, TNPO2, TP53BP1, TRAIP, TRIM17, TRIM45,
TRMT13, TRMT1L, TRMT2A, TRPC1, TRPC4AP, TSSK1B, TUBD1, TUBGCP4, UBB, UCP3, UIMC1, USP49, WDR18, WDR4, WDR48, WDR55, WDR83OS, YEATS2, YIPF4, ZBTB25, ZFX, ZNF143, ZNF639, ZNF79, ZWINT
